Perturbed factor: Myod1 (DataSet_11_275)
Species: Mus musculus
Database: KnockTF
Method: differential expression after knockdown or knockout of a transcription factor or cofactor; direction is not given

Most changed genes, in the source's order (500):
Actc1, Myh3, Acta1, Myog, Fndc1, Tnnc2, Igf2, H19, Mylpf, Xirp1, Mylk4, Chrng, Klhl41, Kcnq4, C1qtnf3, Myh8, Tnni2, Zim1, Cacna1s, Myod1, Myl4, Ckm, Ryr1, Casq2, Ttn,
Tmem182, Filip1, Enho, Lmod3, Ca3, Neb, Rbm24, Igfbp5, Trim54, Frmpd1, Arpp21, Myh6, Slfn4, Oas1g, Apobec2, Hp, Myh7, Gstp2, Obscn, Wfdc17, Ablim3, Slc1a6, Myo18b, Oas3, Ifnb1,
Scn5a, Atp2a1, Erbb3, Ankrd2, Npnt, Nrap, Mamdc2, Ifi44l, Ces2c, Tnnt3, Rsad2, Il1a, Klhl31, Atp1a2, Lmod2, Oas2, Lix1, Tnni1, Igdcc4, Tnnt1, Sgcg, Scn4a, Ccl3, Smyd1, Mypn,
Wfdc18, Olr1, Aspn, Gas6, Synpo2l, Hsh2d, Cilp, Ctrb1, Unc45b, Lama1, Nxf7, Oas1a, Mmp15, Myom3, Mybpc1, Chrnd, Gdf1, Lypd6, Pcdhga2, Vldlr, Alox5, Alpk3, Tnnc1, Asb2, Ophn1,
Phf11a, Pgm5, Cobl, Cmpk2, Dcp1b, Trim72, Igfbp2, Jsrp1, Abra, Srpk3, Susd5, Col8a2, Myom2, Kif6, Gjb3, Myom1, Tnf, Tm6sf1, Fndc5, Peg3, Fgf21, Mboat2, Ncf4, Slfn2, Tmem252,
Anks6, Otog, Csf2rb, Slfn1, Sh3bgr, Podxl2, C4b, Igf1, Mb, Mmp13, Cd33, Chrna1, Hrc, Mir686, F2, Prrg1, Tnnt2, Satb1, Cdhr1, Fgfr4, 4921525O09Rik, Itgb1bp2, Fibin, Tspan33, Gm12250,
Aff3, Pcsk9, Mx1, F830016B08Rik, Ccl5, Cdh15, Ddit4l, Efhd1, Gabra1, Slc2a4, 9330159F19Rik, Cngb3, Ppp2r2b, Gm7609, Ccl4, Pde3a, Efcab6, Ckb, Btbd17, Dusp22, Nptx1, Defb52, Fam167a, Gbp10, Itga11,
Casq1, Hephl1, Ifi205, Tcap, Sp140l1, Plekha7, Srl, Sis, Dkk3, Myrf, Syt7, Dnase1l3, Prkag3, Saa3, Tagln, Ifi44, Slc22a17, Cmah, Plek, Cfb, Abca1, Cldn2, Bcam, Nlrc5, Gm13889,
Sema6a, Ppfia4, Sec14l5, Cacng1, Sntb1, Ror1, Cntn1, Ache, Pla2r1, Srms, Gbp8, Rtn4r, Best1, Crispld2, Sdk2, Fbxo16, Actn3, Itgb6, Gbp4, Omd, Cadm2, Scn7a, Pcdh9, Tll1, Pdgfd,
Cd300a, Adamts16, Slc6a19, Gbp9, Pmaip1, Gbp5, Cbfa2t3, Lmod1, Vnn3, Gpr141, Usp18, Slfn5, Iigp1c, Nalcn, Atp6v0d2, Slco1a6, Dusp13, Cyp11a1, Ncam2, Tgtp1, Adra1d, Ogn, Kcnn3, Rhpn1, Ccdc88c,
Serpinb9d, Dmbx1, Phf11d, Hspb3, Gpx3, Ripk3, L1cam, Serpina3n, Klhl40, Grpr, Usp29, Abcb1a, Sp140l2, Nos2, Lif, Fam169b, Ddx60, Pde2a, Gbp6, BC147527, Slitrk6, Slamf8, Afap1l1, Mtcl3, Grip2,
Slco4a1, Sgca, Ptger2, Insc, Cxcl10, Styxl2, Eepd1, Uchl1, Capn11, Gpr15lg, C230035I16Rik, Slc24a3, Veph1, Prl2c2, Serpinb9g, Kcnk13, Plxna4, Cacna1g, Pkia, Tubb3, Yipf7, Slfn3, Gbp11, Thbs4, Gprin2,
Hmx2, Tgtp2, Cnrip1, Hcrtr1, S100a8, Neurl1a, Nlrp3, Dpep1, Svep1, Dock8, Aplp1, Akap12, Spock2, Drp2, Cyp2f2, Ncald, Mageb1, Iigp1, Cplx3, Cdh11, Mpeg1, Krt16, Vsnl1, Dmp1, Adam23,
Unc13c, Sapcd2, Phf11b, Celsr1, Ankrd1, Icosl, Tmem100, Cxcl9, Klk1b27, Slfn8, Gpnmb, Fn3k, Gabrb2, Palmd, Tnxb, Lipg, Tex19.2, Fam107a, Vsig8, Hmcn1, Itln1, Pik3r5, Lzts1, Daam2, Sp100,
Pax9, Rdh9, Pth1r, Heyl, Serpina3h, Jup, Il1r2, Fmod, Arhgef37, 1700042O10Rik, Ifit3, Slc16a2, Tnni3, Cnn1, Gbp7, Trdn, Oxct2a, Myh13, Timp4, Trabd2b, Arhgef26, Lrr1, Sprr2e, Gpr84, Nrarp,
Ret, Fzd9, Gstm7, Cd28, Il6, Zbp1, Irf7, Wnt11, Myl9, Pdlim4, Lhx2, Hs3st3b1, Arx, Ms4a6b, Serpine2, Rab38, Trim30a, Oasl1, Map3k9, Scn3b, Tmprss2, Gp1bb, Strip2, Siglecg, Rsph9,
Tcf23, Ctxn3, Chrd, Des, Try5, Ccdc141, Flrt3, Npr3, Trp63, Itgbl1, Cytip, Mmp9, Csf3, Pygm, Lman1l, Pde8a, Ifit1, Slc30a3, Tg, Gm4841, Rassf9, Fgd4, Slfn9, Scg5, Psmb11,
Ppp1r27, Ccl8, Lbx2, Rhox5, Aknad1, Psmb8, Myl6b, Wnt5b, Hspb7, Mybpc2, Pknox2, Cd24a, Grb10, Cacna1c, Slfn10, D130017N08Rik, Tlr3, Unc5a, Trex1, Ifi27l2a, Rab40b, Gbp3, Trim30b, Ankle1, Cadm4,
Fat2, Prg4, Antxrl, Socs2, Plac8, Gbp2, Unc93b1, Csdc2, 4930486L24Rik, Coxfa4l3, Sox12, Fgl2, 5830432E09Rik, Prl2c3, Il23a, Cybb, Thsd4, H2-T24, Glra1, Gjb5, Acta2, Esco2, Enpp2, Prr7, Igsf10,
Usp2, Osr1, Lrfn3, Sprn, Ptprn, Ano1, Camk2b, Camk2a, Pbld2, Psmb9, Camk1g, Oas1b, Mgarp, A730020M07Rik, Nefm, Casz1, Bmyc, Isg15, Gcnt1, Ark2c, Ccrl2, 9230105E05Rik, Fam43a, Bmp4, Mx2
